Organism: Homo sapiens
Source: Harmonizome dataset LINCS L1000 CMAP Chemical Perturbation Consensus Signatures
Set type: small molecule perturbation
Association: gene-small molecule associations by differential expression of gene following small molecule perturbation
Measurement: gene expression by L1000 assay

Increased expression (207):
TIGAR, ADAMTS5, SPR, GPRASP3, UNC45A, FCF1, R3HDM2, COX6C, ERC2, EIF1AX, RAB5A, DNAJB12, LGR4, MYT1L, RTF1, CRYBG3, SERINC5, WBP4, CEP135, RAB21, RNF103, PDS5B, CACNA1D, CEP63, ORC6,
ZNF419, MAP2, SOBP, POF1B, EFCAB11, SFMBT1, SMPDL3A, SPAST, CACNA2D3, OR11A1, IVD, SLC24A3, PHF20L1, MAFB, SPINT3, THSD7A, KIAA0408, SLC4A8, MYO5A, ACSL6, UGDH, RPS27A, CRISP1, HSPBAP1, SPINK1,
BBIP1, LIMK2, PDZD2, COQ2, MRPS31, TRAPPC2, UBE2B, MAGI1, NUP58, PIK3R3, NAA16, REEP5, PIP4K2C, ADAP2, DEFB126, CNTN1, PRKAR2A, NOL4, SMC1A, NPTN, RNF128, EIF2S1, CD55, NDUFB2-AS1, TMEM184C,
USP3, ZNF350, DNMT3L, PID1, ZNF493, ZNF184, ATXN3, GPR137B, TMA7, RNF186, SPATA7, OLR1, RPGRIP1, RPL37, DAAM1, MYO5C, DOCK4, ZNF804A, ZNF331, UTP3, C21orf91, C10orf88, ZNF770, NDST3, CCDC121,
CHCHD7, SLC17A6, GOLPH3, ZSCAN16, MNS1, TUT7, PLIN4, GAS2, SNAP23, OIP5, NR5A2, NUDT9, ATG3, TSNAX, UBAP2, SC5D, ZNF706, MAML3, ADAM2, JADE3, APBB3, FAM13B, ZNF14, TM2D3, ENOX1,
TIAM2, HOXD1, AVPI1, TMEM33, THAP10, PUS3, MKNK2, SNRK, NSUN3, JTB, TREM1, CSGALNACT2, NAALAD2, STXBP5L, FTO, EML1, HUS1, RB1CC1, ZBTB25, SCAI, TRIM36, TPMT, TRIM62, MIA3, MUC2,
KCNB1, FANCI, PNLIP, DMD, SGCG, ZNF117, IL9, RYR2, STIMATE, FCGR3B, GNS, NMNAT2, KIF15, ACP3, RADX, PPFIA3, AFP, NSUN6, PGCKA1, IFT74, CDH10, RNF6, DMTF1, CADPS, TMEM127,
CHGB, MTIF2, GALR1, ZNF432, G3BP1, LRRTM4, SH3GL2, ADGRB3, PPY, LINS1, MRPS11, PCDH8, COX7B, RPL15, EPM2A, PDLIM5, KLHL4, CEP72, ACSL1, SAP30L, ST8SIA1, SLC44A1, ZNF16, MRPL46, CDC25C,
PYROXD1, TRAIP, TRIM52, RMND5A, ZNF529, ZNF813, MTMR9

Decreased expression (239):
BCL7B, VIM, ARL2, UBE2C, DEFA6, NIPSNAP1, PRCP, DRAP1, DNPH1, TNC, ECH1, CCND3, PDE6B, POLR3D, MSN, BEX4, KIT, PCOLCE, CLTA, TRIM13, RUVBL1, MYL6B, MMS19, CD63, ARL6IP4,
USP21, ITGB7, NDUFS8, ARMCX2, WFDC2, PHB1, DRC11, CCL19, AFF3, RAB27A, RAPSN, PEX6, AQP1, EMP3, CAPG, B4GALT5, CSF1, RNF24, LGALS9, CTSB, HLA-C, SERPINB6, DLX6, THNSL2, NISCH,
SZT2, CYTL1, CXCR4, NUP205, FOXK2, C11orf21, SF3B4, TCN2, EIF4G1, POTEKP, TPM2, PTPN12, SSRP1, TRPC2, IL3RA, SIGIRR, GALNT14, IL12RB2, GPX7, PSMB5, DHRS3, PRB4, CUL7, PROM1, FLOT2,
POLD2, HIVEP3, DUOX1, THBS3, PPP2R3A, PIH1D1, ARFIP2, UCK2, TBC1D1, SPAG6, TRO, CISD1, SPAG7, S100A6, TNR, GALNT7, DCHS2, ACAP1, KDM1A, SFI1, KDM5D, VOPP1, PFKP, NELFE, PTPN6,
FN3KRP, ITPR3, SMPDL3B, PSMB6, OGFOD3, SEL1L3, SIX2, CCL21, ITGAL, NDUFA10, HDAC6, APOE, KDSR, PPP2CB, NBAS, ENAH, NOD1, GAL, MEA1, HLA-B, NPLOC4, TSPAN32, PSMB3, UXT, PARVB,
DPP3, CBX5, GRAP2, TNK1, PPME1, KCNG1, RPL39L, IFITM1, UBAP2L, STK39, ADCY7, FLOT1, B4GALT3, HAS2, CUL9, ARL4C, PRB3, HDAC2, GDF5, KLF15, VPS35L, EMID1, PLPP2, P3H3, AP2B1,
NUP160, CNGB3, WDR46, POGK, CYP26A1, TRIP6, A4GALT, USP24, FXYD5, SELL, STIM1, IL16, ERLIN1, NT5E, ESYT1, EFEMP2, PSEN2, AKT2, ADD2, SMARCA1, TRPC4AP, MATN1, CD22, BCL2L10, FHL3,
ATP2B4, LYPLA2, SPART, GYPC, PLCB2, PRB1, DCTN5, LRBA, HCP5, PDCD11, RAC2, EDA2R, PCGF2, STAT6, PIP4K2B, VEGFC, NFIX, PMF1, GLOD4, B4GALT1, TOMM34, KCNG2, ADCY3, PEF1, NME4,
TAF10, COX8A, DCSTAMP, ALG8, GTF2E2, CHMP7, TPM1, UBE2L6, BIN1, SLCO2A1, KRT33B, SCRN1, CTSZ, HSD17B10, FGD1, ZSCAN18, HSPB1, SLC16A8, PLOD1, SART1, SH2D3C, LRP5L, GNL1, PDK1, TSKU,
MET, DTNB, ACADVL, FYN, PLCD1, PRAME, GATA1, GTF2H4, ARAP1, HAMP, COL6A1, CD33, MTMR1, LEPR

Gene list: BRD-K32472782
